ARHGDIB_Transfection_GDS4455_551_human_UM-UC-3 bladder carcinoma cells
Homo sapiens, Harmonizome dataset GEO Signatures of Differentially Expressed Genes for Gene Perturbations

Study: GDS4455
Link: http://www.ncbi.nlm.nih.gov/geo/query/acc.cgi?acc=GDS4455
Set type: gene perturbation
Association: gene-gene associations by differential expression of gene A following perturbation of gene B
Measurement: gene expression by microarray

Increased expression (294):
NLGN1, SCD, CCL7, MAPK13, KRT7, PMEPA1, TUBA1A, P2RY8, DHRS3, PPP1R16A, ADAMTS5, IER3, TRIM6, DDR2, LOC101928435, KLF6, CXCL1, LOC100506457, DNAJB4, SPAG4, NDRG1, ID2, KLF12, CPM, SLC39A4,
MIR21, RNASE4, ANXA9, TRPV4, TMPRSS15, RNF6, AFP, ALDH1A1, TNS3, SLC1A1, ANKAR, RGS4, EEIG2, DPY19L2P2, KCNN4, CERK, CEBPA-DT, LOC645188, TXNDC16, ARFGEF3, ATXN1, MARCKS, IRS1, CAVIN3, EPB41L3,
CKAP2, RASSF2, TCF7L1, SLC16A2, TM4SF1, SYNC, RPS7, LRTM1, LOC100505478, UBQLN3, KCNMB4, CYB561D2, DDIT4, PPARG, CTSB, ADGRF1, IFNA16, GJA1, DDN, TOP1MT, LOC100506172, KDELR1, HHIP, NECTIN3, LOC439933,
AKR1C3, IL1R1, TMEM200A, DAPK1, CA12, EFNA5, VEGFC, TTC13, CD99, ADAMTS12, R3HCC1, SNAI2, CLU, PDK3, BDKRB1, CLDN1, HAS2, TLCD4, ARL4C, MYOZ3, NEURL1B, PAG1, CRHBP, INHBA, FBXO7,
ISYNA1, DNER, FBXL7, CCL2, CD82, NRBP2, WWC3, UCP3, PLPP3, EFNB1, INSIG2, NR1I2, PDCD7, PSME1, DNAAF19, KATNAL1, GLCE, VCAM1, ADAMTS7, HMOX1, CSMD3, SNTB1, PACS1, KRT32, ZNF595,
MSH4, ZNF385D, DPYSL2, CXXC5, TTC28, XPC, PPP2R2A, TUBB2A, ITGA4, GPN3, GCNT1, LMAN1L, PREPL, HIF1A, NCDN, OR2M4, PXK, MMP1, DRD3, SELENOM, WDSUB1, CXCL3, CHST4, EHMT1, NEFL,
PLSCR4, TENM2, LOC101927668, VLDLR, LTBP1, MAP1B, MCFD2, DIXDC1, GYS1, ENPP3, SNAI1, B4GALNT3, CPB2, TFPI2, PTGER4, JARID2, FAM8A1, OGFRL1, DHX34, PTCHD1, LMO4, INHBB, LINC00165, KCNC4, RYBP,
PFN4, PRUNE2, ATP2B4, KRCC1, MYLK, KRT83, HSPA1A, PYGL, SAT1, ANG, TCTN3, MAN1A1, STXBP6, TRIM9, SLC1A3, ENPP2, EYA1, RRAS, CAV1, PRICKLE2, RNF182, KITLG, IL18, PDGFC, LOC101928943,
STC1, XRCC3, MOV10L1, ATP5PB, BAZ1B, VPS4A, RNF10, NCOR2, DOK5, UBE2W, GRM1, TMEM45A, ZNF385A, TUBAL3, PID1, CA9, CA8, INSIG1, ARHGDIB, BASP1, LINC00944, BHLHE41, BNIP3L, G2E3, SYTL2,
HCG27, ST3GAL5, LZTS1-AS1, S1PR3, TBC1D8B, TMEM132D-AS1, ADAM12, BRAF, NR5A2, GADD45A, SLC12A3, EXPH5, MLPH, CXCR4, CLDN20, CCT7, PRR16, TMEM170B, URB1-DT, LOC100506870, FOXO4, DHCR24, EDN1, GUCY1A2, GRB2,
LOC100507494, BRMS1L, TOP6BL, ABRAXAS2, LOC100132891, WNT5A, LOC100507351, TNS2, CXADR, DHX8, ETFDH, CCDC92, TBC1D4, SH3RF3, CLEC2B, GRAMD2B, ZNF483, PEX6, PIK3R3, KCTD21, TMEM158, PDE1A, IL1RAPL1, PLXDC2, KRTAP10-11,
LOC101929680, LOC101927849, DHCR7, KLRF1, RETREG1, TGFBI, LINC00958, HAUS4, MRPL58, PEG10, CNTN1, ANXA3, PXDNL, CFH, SNRPG, PAQR5, TCF4, ABLIM1, IL24

Decreased expression (184):
SRPX2, ZNF615, ADM, LINC01165, SNX19, TONSL, CCDC83, IRF8, RAB9B, NMBR, RXYLT1, GPC4, DKK1, RPL21, SLC6A14, CD36, KLF1, TPTE2P6, LOC440896, DNAH1, AFG3L1P, TOX2, DYNLT3, TCF24, ZMYND15,
LMOD1, GTSF1L, KIT, CBX3P2, SPOCK2, MYL11, TNKS2, NUP210P1, SLC25A42, CA2, MANEAL, FRMPD3, PIP, GNA14-AS1, SLC18B1, ZNF423, MLKL, SH3GL1P1, SOCS2, REEP5, MTUS1, ATP5MC2, HOXD4, DMKN, CD163L1,
IGFBP2, ACTR6, ADAM22, SERPINB7, RPS10, EWSR1, SMURF1, RPL27, PAGE5, SYBU, RGS2, ZNF268, LOC101927181, RPS17, PHKA1-AS1, TMC1, RHOXF1, TXNDC9, LILRB4, IL13RA1, DEPDC1B, CYB5R2, ZNF711, VGLL3, RNF175,
PP2D1, ARHGAP42, CHSY3, KAAG1, SPANXB1, PPP2R2B, DSP, PDE5A, ATAD3B, NDUFB4, ZNF804A, MTHFD2, SLC16A7, RSRC1, JPH1, SGCZ, VAPA, LINC01118, FNTB, KCTD13, ZNF267, ZDHHC5, FGF13, ZDHHC19, H2BC3,
BEGAIN, ESF1, BEX5, CHML, RAP1GAP, HAPLN1, VESTAR, SFTA1P, PTPRN2, PCDH19, DYRK1A, GPR52, PPP4R1, IL15RA, KLK8, PRELID3B, GALP, GBP3, SPANXC, NHSL2, AMPH, TNRC18, SPATA24, SLAIN1, KBTBD8,
SPSB3, ZNF492, GRIN3B, LINC00942, CDKN2A, SCNM1, RRAGC, AASS, LOC100240734, TENT5D, ST14, KIFC1, GHR, KHDRBS3, UNC45A, LGSN, MAT2B, ANKRD1, KMT5A, CROCCP3, KDM2B, TTN, ST3GAL1, RBP1, SAE1,
ITPR2, MED26, IPO11, ARHGAP27, PTPRD-AS1, RBP7, ATRN, CRPPA-AS1, VCAN, LINC00308, LDLR, CDK13, EBI3, LOC221814, PTPRD, CHMP4C, YARS1, GLT8D2, FAABTP, PPBPP2, DDIT4L, TEX15, CACNG6, ZDHHC15, LINC01234,
GOLT1A, LINC00589, SDCCAG8, GULP1, COL8A1, RPS14, NDUFA13, RBMY3AP, LOC100129104
